GPR62 knockdown 96h MCF7
Homo sapiens, Enrichr library L1000 Kinase and GPCR Perturbations

Set type: genes differentially expressed after knockdown, knockout, mutation or overexpression of the named gene
Resource: https://clue.io/

Up-regulated or higher (300):
AAK1, ACAT2, ACTN3, ADAM12, ADAM5, ADCY6, ADGRE2, ADH1A, ADTRP, AGO4, AKR1C4, ALAS1, ALPK1, ALX3, AMPH, ANKRD26, APOC3, APOO, ARHGAP25, ARHGEF2, ARMC8, ART1, ART4, ATG12, ATPAF2,
BCL2L13, BEST1, BPY2, BTBD18, BTBD7, BTNL2, C2orf42, C9ORF38, CASS4, CBS, CC2D2B, CCSER2, CD2BP2, CDC16, CDK16, CEBPD, CHAT, CHD2, CHRM5, CHRNA1, CHST4, CIITA, CNTN5, CPT2, CSNK1A1,
CTIF, CTNS, CUZD1, CXCR1, CYLD, CYP21A2, CYRIB, CYSLTR1, DAGLA, DAXX, DDR1-DT, DEPTOR, DESI1, DFFA, DIAPH2-AS1, DNAJC28, DNAL4, DNASE1, DOP1A, ECH1, EDA, EFNA2, EFR3A, EIF2B2, EIF2B4,
ELL, EPAS1, EPB41L5, EPRS1, EPS8L3, ESM1, EVL, EXO5, FAABTP, FAM106A, FAM171A1, FAM30A, FGD1, FIS1, FLJ11292, FLJ21369, FOSL1, FTH1P5, G6PC2, GAS6, GC, GFRA3, GJA8, GJB4, GLO1,
GNRH1, GPATCH8, GPR173, GPR3, GRK5, H2AC16, H2BC17, HBB, HFE, HLX, HRH4, HSD3B2, HSPB3, HTR1B, IDH3G, IFNA10, IFNA21, IFT54, IL15RA, IL2, IL23A, IL3, IL4, INE1, INHBE,
INTS14, ITPKC, JHY, KCMF1, KCNC1, KCNJ5, KDSR, KIAA0753, KIAA1654, KLF12, KLHL35, LAMA3, LAMTOR3, LAT2, LDAH, LGALS13, LIMK2, LIPF, LOC100127972, LOC100505870, LOC100505960, LRIT1, LRP2BP, MACF1, MACO1,
MAP7, MAPK9, MAPKBP1, MARS1, MBTD1, MC2R, MDM2, ME2, MED12, MED17, MFN1, MTFR1, MTRF1, MTRF1L, MYCNOS, MYO9A, N4BP2L2-IT2, NCR2, NEU3, NFATC1, NIT1, NOP10, NPPC, NR2E3, NUCB2,
OGFOD1, OR1D2, OR1E1, OR1G1, OR2H1, OR2J3, OR3A3, OR5I1, OSBPL7, OTUD4, PABPN1, PAFAH1B2, PAM, PARK7, PCDHGB5, PCID2, PCNX1, PF4V1, PHF20, PLA2G1B, PLG, POLR2J4, POU2F1, PPBPP2, PPP4R3A,
PRKAG2, PRKN, PRPH2, PSAP, PSD3, PSG3, PSMD9, PSTPIP2, PTPRO, QRICH1, QRSL1, RAB20, RAB22A, RAB30, RACK1, RAD52, RBM26, REPS1, RGS3, RHPN1-AS1, RPA4, RTP4, RUNX1-IT1, SAV1, SCAMP5,
SCAPER, SDS, SEC63, SERPINA7, SERPINC1, SETBP1, SI, SIGLEC8, SIKE1, SIRT3, SKIL, SLC22A14, SLC25A12, SLC28A2, SNRPA, SNX13, SNX29, SPANXC, SPART, SQOR, SRCAP, ST8SIA1, STAG3, SULT2A1, SUPT7L,
SYCE1L, SYNC, TACO1, TACR1, TACR2, TBC1D2B, TCF7, TECTA, TEK, TIMP1, TLR2, TM4SF20, TNNI3, TOX4, TRAM1, TRAV8-3, TRD, TSPAN7, TTYH1, TUT4, TXNRD3, UBQLN4, UBR2, UNC5B, UPP1,
USP29, VAC14, WBP4, WDR45, WWC3, XIAP, YIF1B, ZBED1, ZBTB44, ZC4H2, ZFP2, ZMYM2, ZMYM6, ZNF117, ZNF12, ZNF136, ZNF214, ZNF268, ZNF271P, ZNF331, ZNF354A, ZNF362, ZNF562, ZNF675, ZNF804A

Down-regulated or lower (300):
JAK3, COG4, RAD51D, PRKCD, COPS7B, JMJD6, GPR25, HOXC13, CHST8, PDSS2, POU3F1, ACVR2A, UQCRC1, COQ8A, ADRA1A, PCDHA2, TBX10, MTNR1B, USP22, MRPS34, ADAMTSL2, GORASP1, MAPT, NACA2, SLC6A7,
ERBB3, RRAS, GGA1, PRPF18, SLC19A3, GPR135, MRM1, MSH3, TSN, LIMK1, STAT5B, OGG1, INSL6, SP2, TYW1, GRIN2B, DCAF15, PEPD, LBX1, HOXD9, NUCKS1, PKNOX1, MLLT11, COX11, PNMT,
KDM8, SLC25A10, PRMT8, ICAM3, HNF4A, SOX30, ADH5, TSR2, CAND1, BAZ2A, SCYL3, NME6, PSMB8, ADAMTS8, YY1AP1, SCN1A, CPLANE2, POLR2A, AIRE, NUBP2, MRPL58, MATR3, TMF1, BDH1, BUB1,
USP7, NFS1, KCNC2, KLHL1, DHX34, MPC2, CADM3, PSMD1, OR3A2, GPD2, OGFR, ARFIP1, PARP1, PCDHA5, LILRA6, H2AZ2, CDK6, CDH22, EEF1G, CDK3, POLA2, ENOSF1, MFAP3, TGM1, C2orf72,
ALKBH4, SMARCA2, HSDL2, RAB40A, NUP210, CLPP, COPS8, ZNF639, COL4A3, ACTR3B, KBTBD4, MMRN1, PIBF1, PFDN6, TCEAL2, SAFB, INCENP, IFT46, HNRNPM, CCDC198, PIN1P1, H2AX, NUDT1, ZFR2, MCCC2,
SETD1A, AGAP2, CERT1, PLCG1, ABCB9, SPRED2, ADH6, TARDBP, PBRM1, PAK2, HSD17B1, UBE3B, COX6B1, SARDH, LSM4, FOXL1, KANK3, LRRC20, CLUL1, ATP12A, AP4S1, PRKAG1, PCDHB11, LBR, COPS2,
KLK15, H2AC4, CIZ1, DLK2, POFUT1, CKAP5, BRF1, SPOUT1, MT4, KLF17P1, PRKAA2, SLC6A6, OTUD7B, CDKL1, PCDHB13, SRSF7, MSH6, RPS10, GID8, GTF3C4, UBR4, MYO7A, OPA3, MALT1, DAPK3,
FAM110D, RFC2, ZFP37, DUS2, SNF8, SLC9A1, CLBA1, TMEM121, MTA1, ANKZF1, RNH1, RAD9A, KIAA1661, BCAT2, TMEM109, C14ORF56, NDUFS7, ERP29, CDH10, ZNF302, PPID, TUBG2, EPM2AIP1, SPG21, RBM12,
POLR2B, SURF2, TP53TG5, VEGFD, TBC1D2, C22orf46P, BFSP2, HMGCL, TIMP4, SYNE2, ASMT, KRT19P2, SLC8B1, SPHK2, DNAJC9, DDX54, PSPN, TIMELESS, CYP2D6, SMIM8, SEMA6B, SSR3, DGKE, TARBP2, TSPAN9,
IGH, TCEAL4, ARSF, CDK11A, ATXN1, NDUFC2, NR1H2, APPBP2, FCAR, TECR, SAFB2, C1D, ZNF174, LPA, ATXN7L1, KCNC4, FCN2, ITGAE, C11ORF48, FSHR, TADA2A, NCBP2, LMNA, NELFB, SYT1,
TATDN2, ASMTL-AS1, ARHGAP1, WNT16, MTCH2, PARG, POLR3D, ZSCAN12, NPAS3, BCR, KIF25, SNTB2, POLR2D, GDF10, USP19, NCF1C, PIGC, GP2, RITA1, CDX4, CHIA, PURA, FARP2, LOC646934, IRGC,
AP4M1, CSK, DLX6, ANGPT4, CTCF, ABHD5, CDK4, GATA3, TIMM8B, HNF1A, INSL3, VIPAS39, SGSH, PPP1R15A, VENTX, PHAF1, RPL36AL, SULT4A1, TCL6, PFKFB4, PI4KB, PECR, PHEX, NEU2, SOAT2
